Organism: Homo sapiens
Source: Harmonizome dataset NIBR DRUG-seq U2OS MoA Box Gene Expression Profiles
Set type: drug perturbation
Association: gene-drug perturbation associations by differential expression of gene following drug perturbation
Measurement: gene expression by RNA-seq

Increased expression (1):
- RPL35 (ribosomal protein L35)

Gene list: AD-27-JS45_0.01uM
Dose=0.01uM, 4-Methylhistamine, HRH4 agonist targeting HRH4 (Novartis, 37463)
Link: https://pubchem.ncbi.nlm.nih.gov/compound/37463
